Organism: Mus musculus (genes given as human orthologs)
Source: ChEA3 benchmark signatures
Content: genes that go up after a single transcription factor is knocked out, knocked down or overexpressed (GEO study)

Genes (255):
ABCC3, ACOT1, ACOX2, ACTR3B, ADAM33, ADCY4, ADCY6, ADGRD1, ADH7, ADRA2B, AGTR1, AIF1, AK7, ALDH1A1, AMIGO2, ANKRD35, AOX1, APBB1, APOE, APOF, AQP1, ARG2, ARHGEF5, ARL6, ARRDC3,
B4GALT4, BCL6, BCL6B, BEST1, BEX4, BIK, C2, CALHM6, CALML4, CBX7, CCDC184, CD300LG, CDCP1, CDK14, CDKN1C, CDKN2A, CELF5, CERKL, CHAC2, CKMT1A, CLCA1, CLDN4, CLDN6, CLDN7, CLU,
CNKSR1, COL16A1, COL4A5, CP, CRACR2B, CRB3, CTNNAL1, CXADR, CYP2S1, CYP4X1, DENND2B, DSC2, DSP, ECM1, EFNB1, ELMO3, ENKUR, ENO2, ENPP5, EPCAM, EPHA8, EPHX2, EPPK1, EPS8L2, ESRP1,
EXOC3L4, F2RL1, FAM110C, FAM131A, FBXO2, FGD5, FHIP1A, FN1, FOXA3, FSTL1, FTX, FUT2, GATA3, GBP2, GBX2, GIPC2, GJB2, GLIS3, GPC4, GPR4, GPRC5C, GRB7, GRHL3, GSDMC, GXYLT2,
HACD4, HES1, HES7, HMCES, HMGN3, HNMT, HSBP1L1, HSD11B2, HSPA12B, IFIT1, IFIT2, IFIT3, IFNLR1, IL15, IL18, IL18BP, IRF6, ITGB4, ITPR3, KCP, KEL, KLF12, KRT18, KRT76, LDHB,
LRRC34, LYVE1, MAGEH1, MAP1A, MAPRE3, MMP2, MMP9, MPP2, MPZ, MPZL1, MPZL2, MST1R, MT2A, MUC1, MXRA7, MYCT1, MYH14, N4BP3, NAAA, NAP1L3, NAPRT, NEK5, NOTCH3, NRARP, NRN1,
NRTN, NTF4, NYAP1, OAS2, OCLN, OLFM2, OOEP, OVOL2, PABPC1L, PACSIN1, PANX2, PAQR4, PAQR9, PARM1, PCOLCE2, PDE9A, PDGFB, PDK4, PDZK1IP1, PFN2, PIR, PLA2G4C, PLEK2, PLPP1, PLS1,
PLVAP, PPBP, PPM1J, PRG4, PTCRA, PTGES, PTPN14, PYGM, QPCT, RAB13, RAI2, RBPMS2, RGL3, RHBDF1, RHOC, RILP, RIMKLA, RPRM, RSAD2, RSPH9, RTKN, RTP4, SALL2, SEL1L3, SEPTIN4,
SERP2, SERPINB5, SFXN5, SH3BGRL2, SHANK3, SHISA4, SLC11A1, SLC16A2, SLC16A9, SLC18B1, SLC34A3, SLC40A1, SLC43A1, SLC44A4, SLC4A1, SLC67A1, SLC6A3, SMAGP, SNCA, SOWAHA, SPIB, SPIC, SPIRE2, SPRR1A, STYK1,
SUSD2, TCFL5, TEAD2, TEK, TEX15, TIE1, TM6SF2, TMEM151A, TMEM37, TNNC1, TPPP3, TRIM10, TRIM47, TRIQK, TRPC6, TSPAN8, TTLL7, TUBB1, TULP1, UBA7, UBE2L6, UNC5CL, VEGFD, VNN1, VNN3P,
VPS37D, WNK4, WSCD2, YPEL4, ZFHX3

Experiment: MECOM OE MOUSE GSE34729 CREEDSID GENE 1428 UP
